Gene set: CRCGN015_MCF10A_48H:I01
Species: Homo sapiens
Database: Harmonizome dataset Carcinogenome Chemical Perturbation Carcinogenicity Signatures
Description: benzyl-alcohol 99.96 um perturbation at 48 h in MCF10A (Carcinogenome)
Set type: small molecule perturbation
Association: gene-small molecule perturbation associations by differential expression of gene following small molecule perturbation
Measurement: gene expression by L1000 assay

Increased expression (23):
STIMATE NOL3 CCP110 PRKCQ ERMAP PNRC1 SIRT3 PDF NOSIP NEK4 CEP57 GCLC ZNF322 TOLLIP NT5DC2 FECH MDH2 MLYCD GOT2 TMEM242 GALNS UBE4B KLHL21

Decreased expression (15):
DHRS7 PSMD10 VIM LRP10 REEP5 KRT14 UBE2A CSRP2 IGFBP7 MORC4 MFAP2 KRT8 HEATR1 KRT7 ACTG2
